Organism: Homo sapiens
Source: Enrichr library LINCS L1000 Chem Pert Consensus Sigs
Set type: genes differentially expressed after treatment with a drug or compound
Resource: https://maayanlab.cloud/sigcom-lincs/#/Download

Up-regulated or higher (248):
HLA-DQA1, MAP7, TENT5A, GPM6A, ATP6V1D, CDC42EP4, CPS1, EPAS1, KLF4, RFX5, PRPH, CA2, MET, OPN3, KCND3, PRC1, COBL, KLK10, KIF14, HSD11B2, EDN3, KCNN4, FBP1, HNRNPM, FGFR2,
HS3ST3A1, SLC30A1, ID3, AHNAK, ITIH2, PXMP2, CCNB2, SERPINA3, AMOTL2, SERPINA1, GPD1L, STUB1, GSTA1, REEP5, SERPINA5, WNT5A, SLC27A2, STMN2, STC1, RNPEP, CFH, TARP, ID1, TMEM123, SLC39A14,
HLA-DQB1, PERP, HAPLN1, CYBRD1, BASP1, NR4A1, ZYX, ARHGEF3, BCL11A, KCTD5, STEAP3, PRG2, SEMA4D, ASXL2, SLC26A2, ADO, GCH1, ADCY1, ERF, LAMP5, ABCC5, CRIP2, SEZ6L2, BMP7, UBE2S,
APOA1, EPHB6, TF, DEFB1, AK5, MVP, E2F2, MAN2A1, CXADR, HACD2, HCK, GSN, ATP1A1, STAR, EPHA2, ESR1, FABP1, CD55, WEE1, RNH1, MAP3K5, USP7, CHMP4A, ID4, S100A4,
MPPED2, GREB1, MEIS1, ESYT1, CCNB1, PTPN14, ETS2, TOP2A, SUCLG2, TMEM243, CLU, MSLN, KLK7, DSG3, HMGB2, TSPAN6, MYRF, FLNA, FCER1G, APOB, NTS, NCALD, MAB21L2, CALCRL, C4BPB,
RBM15B, TSPAN8, KLK11, SCGB2A1, CKS2, M6PR, ENPP2, IGFBP1, ASPM, NR4A2, SGK1, TDO2, SLC20A1, DIAPH1, NPTX2, CLCA4, TOX3, SERPINE2, BEX3, SERPINA7, SRGN, RNASE2, ALB, TNFRSF21, GRIA2,
NELL2, FGF9, SOX17, LGALS3, QSOX1, PEG3, EGR3, OBSL1, CHI3L1, IDO1, RAI2, PCK1, AHSG, CLTB, HMGCS2, DSP, RBP1, FOSB, SLC6A14, SLC2A1, FOLR1, NECTIN3, APOH, TGOLN2, CYP3A5,
CLIC3, MECOM, PRTN3, SMYD2, LMO2, SCARA3, B3GNT2, DDX21, COXFA4L2, ODC1, MS4A3, FSD1, PYCARD, CENPF, TESC, CANX, MYOF, SST, CD4, ANXA2, CTSB, SLC38A1, MPZL2, GAB2, MMP12,
PHACTR2, PODXL, TM4SF1, MAPK1IP1L, CLDN1, PDZK1IP1, JADE1, LYZ, GAD1, ORM1, FOS, SCGB1D2, LPAR2, CCN2, PLPP2, ADAM19, ITGB2, ELP1, LEF1, MBD2, YWHAH, IGFBP2, PNN, HP, CAPG,
AKT1, TXNL4B, FBXO21, FZD10, ARL4A, CLDND1, GPRC5B, LY75, TGFBR2, CDH2, TCN1, SIK1, C3, TPD52L1, BEX1, RRS1, SPTBN1, CITED2, IARS2, MATN2, CPB1, HNRNPA2B1, SELENOT

Down-regulated or lower (243):
ACKR3, ADA, ADGRG6, ADH1B, ADPRM, AEBP1, AHCY, AK4, AKR7A2, AKR7A3, ALDH1A2, ALDH1A3, ANGPT1, ANK2, ARHGAP32, ASPN, ATF3, ATP1A2, ATP6V1G1, B4GALT6, BANP, BET1, BIN1, CAST, CAVIN3,
CCNB1IP1, CCND2, CD248, CD52, CD69, CD84, CDK6, CDKN1B, CFD, CHRDL1, CHRNA9, CILP, CLEC2B, CLTC, COL16A1, COL5A2, COMP, CPA3, CRISPLD2, CRYL1, CST6, CTSK, CUEDC1, CXCL5, DDIT3,
DDIT4, DEPP1, DHDDS, DIPK1A, DOCK4, EAF2, ECM1, EDNRA, EFEMP1, EFNB2, EGFL6, EIF5A, ELK3, ELN, ENOPH1, ERAP1, EREG, EVA1B, F13A1, FABP5, FADS2, FAR2, FBLN2, FBN2, FEZ1,
FHL1, FKBP11, FN1, FRZB, FST, FXYD1, FXYD5, G0S2, GAS6, GDF15, GLO1, GLT8D1, GNAS, GNG11, GPC4, GRK5, GSDME, GTF3A, GUCY1A1, GULP1, HERC5, HERC6, HERPUD1, HILPDA, HMG20B,
HMGCS1, HMOX1, HOPX, HOXA5, HS3ST2, IFI27, IFI44, IFI44L, IFI6, IFIT1, IFRD2, IGF1, IKZF1, IL17RB, IL1A, INHBA, ISG15, ISG20, ISLR, ISOC1, JCHAIN, KCNJ16, KDM5A, KLF2, KLHL24,
KRT19, LAGE3, LDHB, LHFPL6, LIN37, LMO3, LPAR1, LPL, LRRC15, LRRC17, LTBP1, LTBP2, LTF, MAGEA12, MAGEA3, MAGEA6, MEOX2, MFAP2, MFAP4, MLF1, MMD, MN1, MOXD1, MSR1, MX1,
MXRA8, MYBPC1, MYO5A, NAXD, NBL1, NDN, NDNF, NENF, NPRL2, NQO2, OAS1, OLFML2B, OSR2, PAGE4, PALLD, PBX3, PCSK5, PDGFRL, PGF, PHF20, PIK3IP1, PIK3R1, PJA1, PLAAT3, PLBD1,
PLEKHF1, PLTP, PMEPA1, PMM2, PNKP, POSTN, POU2AF1, PPARG, PRKD3, PYCR1, RAB20, RABGAP1L, RAMP1, RAP2A, RGCC, RGL1, RGS20, RHOB, RHOQ, RNASE1, RNASE6, RRAGD, SAT1, SC5D, SCD,
SCGB1A1, SEC31A, SELENOP, SELENOW, SERPINF1, SFRP4, SLC4A7, SNX7, SOBP, SPARC, SPARCL1, SPINK2, SPON2, SRC, SRPX, SRPX2, STEAP1, SUGCT, TBC1D15, TCEAL9, TEX30, TFPI, TFPI2, TGFB1I1, THBS2,
TIMM9, TMEM135, TNFSF4, TPD52, TPST1, TREM2, TSPYL5, TTC39A, TUBB2A, USP18, VCAN, VWF, WASHC4, WIPI1, XAF1, ZNF232, ZNF423, ZNF91

Gene set: ML-4054
